Signature: SP600125
Species: Homo sapiens
Database: PTMsigDB
Category: sites that change under a drug in P100 assays

Proteins with sites that go up (1):
- DCAF1 (DDB1 and CUL4 associated factor 1): S1000 up

Proteins with sites that go down (4):
- JUND (JunD proto-oncogene, AP-1 transcription factor subunit): S100 down
- KIF4A (kinesin family member 4A): S801 down
- NOLC1 (nucleolar and coiled-body phosphoprotein 1): T610 down
- TMPO (thymopoietin): S306 down
